Organism: Homo sapiens
Source: Harmonizome dataset LINCS L1000 CMAP Chemical Perturbation Consensus Signatures
Set type: small molecule perturbation
Association: gene-small molecule associations by differential expression of gene following small molecule perturbation
Measurement: gene expression by L1000 assay

Increased expression (1):
- ALDOC (aldolase, fructose-bisphosphate C)

Set: vorinostat
